Gene set: CPC006 VCAP 24H-gw 843682x-10.0
Species: Homo sapiens
Database: Enrichr library LINCS L1000 Chem Pert
Set type: genes differentially expressed after treatment with a drug or compound
Resource: https://clue.io/

Up-regulated or higher (49):
- TIMM17B (translocase of inner mitochondrial membrane 17B)
- AIMP2 (aminoacyl tRNA synthetase complex interacting multifunctional protein 2)
- RPN1 (ribophorin I)
- GPR25 (G protein-coupled receptor 25)
- CCDC144A (coiled-coil domain containing 144A)
- MAP4K5 (mitogen-activated protein kinase kinase kinase kinase 5)
- PKIG (cAMP-dependent protein kinase inhibitor gamma)
- CRYGC (crystallin gamma C)
- AHNAK (AHNAK nucleoprotein)
- CRYGB (crystallin gamma B)
- CREB3L1 (cAMP responsive element binding protein 3 like 1)
- COL5A1 (collagen type V alpha 1 chain)
- PAK4 (p21 (RAC1) activated kinase 4)
- DBP (D-box binding PAR bZIP transcription factor)
- ASIC2 (acid sensing ion channel subunit 2)
- LOXL1 (lysyl oxidase like 1)
- CDKL5 (cyclin dependent kinase like 5)
- BABAM2 (BRISC and BRCA1 A complex member 2)
- CPA2 (carboxypeptidase A2)
- SPR (sepiapterin reductase)
- DNAI2 (dynein axonemal intermediate chain 2)
- ACTL8 (actin like 8)
- HROB (homologous recombination factor with OB-fold)
- CHIC2 (cysteine rich hydrophobic domain 2)
- OXCT1 (3-oxoacid CoA-transferase 1)
- CACNA1I (calcium voltage-gated channel subunit alpha1 I)
- ASB1 (ankyrin repeat and SOCS box containing 1)
- CDC45 (cell division cycle 45)
- ITGB5 (integrin subunit beta 5)
- PSMB10 (proteasome 20S subunit beta 10)
- CPEB3 (cytoplasmic polyadenylation element binding protein 3)
- PSME2 (proteasome activator subunit 2)
- STX1A (syntaxin 1A)
- LAGE3 (L antigen family member 3)
- ATG9A (autophagy related 9A)
- AGRN (agrin)
- LRBA (LPS responsive beige-like anchor protein)
- CLDN9 (claudin 9)
- COX7C (cytochrome c oxidase subunit 7C)
- ATP5MJ (ATP synthase membrane subunit j)
- APAF1 (apoptotic peptidase activating factor 1)
- STAT5B (signal transducer and activator of transcription 5B)
- AKAP13 (A-kinase anchoring protein 13)
- ARHGDIB (Rho GDP dissociation inhibitor beta)
- BMP7 (bone morphogenetic protein 7)
- CPS1 (carbamoyl-phosphate synthase 1)
- DAXX (death domain associated protein)
- PLS1 (plastin 1)
- IL21R (interleukin 21 receptor)

Down-regulated or lower (27):
- ALDH3A2 (aldehyde dehydrogenase 3 family member A2)
- AMOT (angiomotin)
- ARHGAP35 (Rho GTPase activating protein 35)
- ARL6IP4 (ARF like GTPase 6 interacting protein 4)
- ASAP3 (ArfGAP with SH3 domain, ankyrin repeat and PH domain 3)
- ATP5PF (ATP synthase peripheral stalk subunit F6)
- B4GALT7 (beta-1,4-galactosyltransferase 7)
- BAHD1 (bromo adjacent homology domain containing 1)
- BMP2 (bone morphogenetic protein 2)
- DKK3 (dickkopf Wnt signaling pathway inhibitor 3)
- DPT (dermatopontin)
- DYRK1B (dual specificity tyrosine phosphorylation regulated kinase 1B)
- ENPP1 (ectonucleotide pyrophosphatase/phosphodiesterase 1)
- ERBB2 (erb-b2 receptor tyrosine kinase 2)
- FBXO11 (F-box protein 11)
- HLA-DRA (major histocompatibility complex, class II, DR alpha)
- IGFALS (insulin like growth factor binding protein acid labile subunit)
- IGFBP1 (insulin like growth factor binding protein 1)
- L1TD1 (LINE1 type transposase domain containing 1)
- LMX1B (LIM homeobox transcription factor 1 beta)
- NRG1 (neuregulin 1)
- OGFRL1 (opioid growth factor receptor like 1)
- PLK1 (polo like kinase 1)
- PROS1 (protein S)
- SMNDC1 (survival motor neuron domain containing 1)
- ZNF10 (zinc finger protein 10)
- ZNF91 (zinc finger protein 91)
